BRD-K77023196
Homo sapiens, Harmonizome dataset LINCS L1000 CMAP Chemical Perturbation Consensus Signatures

Set type: small molecule perturbation
Association: gene-small molecule associations by differential expression of gene following small molecule perturbation
Measurement: gene expression by L1000 assay

Increased expression (285):
ANKRD49, ZNF395, AGFG2, GREM1, RGS4, PDP1, SSPN, LDLRAD4, ANO1, ITPR1, TAF1B, GLOD4, MTARC2, PIN4, PTPRK, SCGB2A2, F12, PPFIBP2, ABCB7, RGS16, ARHGAP22, ODAM, TERF2, VPS72, METTL8,
TSEN2, GGA2, IKZF2, HTRA1, AGL, PSMG1, FOXE1, TLR5, GRM3, CLIC2, PEF1, MAP3K7CL, ASB8, FASTKD1, PLS3, EXT1, NSMCE4A, FRMPD4, TREM1, TYW2, SMG1, NIF3L1, RUFY3, TIMM8A, PRR16,
CDKN2AIP, DCAF13, HTR1E, ARNT2, NUFIP1, CAPG, TCEAL1, ARF3, ZC4H2, LHPP, C11orf71, CASD1, PHKA1, USP49, CACNA2D1, TTLL7, COX11, DYRK4, PCLO, TSPAN2, COL4A3, ACD, HADHB, ZNF573, GRK3,
SLC44A1, FGF12, SNX13, GABRB1, LEFTY1, SH2D4A, DRG1, AK4, SCUBE3, SPRYD7, MSR1, KRT12, RASA2, SRPRB, CKS1B, ZNF484, SCRN3, OXSM, PAN2, ANKH, DPY19L2P2, GPATCH4, NTRK2, CEPT1, FADD,
KRT24, UNC5C, DCAF16, DENND1B, SLC25A12, CUL5, ZFP37, MAGI2, NSUN6, USP10, RAD51B, TSN, TSHR, SDC2, NIP7, TBC1D8B, PLEKHA2, VEGFA, ZNF280D, JUP, HSBP1, ADAMDEC1, FAM163A, ZNF248, AMPD3,
NBEA, ADAT1, ZNF85, ARSJ, MOBP, SLC27A5, CIB1, HK2, RBFOX2, IPO13, PRKG1, GEMIN8, GPR85, PGK1, TRMT61B, SOX30, SNRPN, MORF4L2, SCGB1D2, RIOX2, EFHD1, KLHDC8A, TAS2R3, POGLUT1, MOG,
CD9, CYP20A1, MYOC, COQ9, B3GALT2, AKAP1, CYP39A1, MAGIX, SYNJ2BP, GNG4, QTGAL, ORC2, PMCHL1, NIPSNAP3B, CIAO3, GPHN, NEK2, SPACA1, MMACHC, NDUFAF7, EPB41L4B, PDE5A, EXOSC4, SEMG1, FPGT,
ZNF74, SSTR2, TMEM63A, CHN2, PPARGC1A, KCNJ8, PDE2A, ELK4, DSP, SETMAR, MAPKAPK5-AS1, ARMCX4, CCL15, PIP, PREPL, SEMG2, MARCHF1, ATG10, SCAI, KRT32, MATCAP2, MINAR1, ABCC9, SULF1, SCO2,
SLC25A17, CEP83, H1-0, RFNG, BUB3, FAM13C, TNFSF15, KRT20, PUM2, DEPTOR, CYP2R1, SCAMP1, COA3, MPHOSPH6, TFCP2L1, CATSPERB, IGLL1, CHKB, MAK16, TPST2, DGKB, GTF2H3, LOC730101, FERMT1, TRIM23,
ZNF22, DGKI, MMP11, LRRC37A4P, PROX1, IFT46, TTI2, CIAO1, CSRNP3, SLC16A2, NAIP, ACOT11, RFTN1, S100A7, STAG3L4, SLCO1C1, IDS, MAB21L1, GJA1, EHF, SRRD, FERMT2, CSN3, CSNK1D, PITX2,
TDRD1, ADGRE2, LRRC2, PURG, OGT, GSTM4, DCAF17, ENC1, DENND4A, TCP10L3, RAB33A, UBQLN4, ARID5A, KCTD3, RBM41, WSB1, CROT, HRH4, SH3BGRL, LRRC31, CEMIP, PTPRO, RBM4B, PPARA, KPNA1,
VEZT, WDR59, TNNI3K, YWHAH, OLR1, IPO9, CDY1, MAP3K20, LINC00339, RFPL1S

Decreased expression (244):
FEZ1, GFRA3, HLA-G, ASCC3, RDH8, HEY2, CSH1, RAMP2, KIR3DL3, NID1, ALDH1A2, CALCB, IL33R, CDK17, BTN2A3P, PCDHB6, ULBP1, ADGRG2, HLA-C, OR2S2, HLA-B, HBZ, CLDN16, GDF15, PSORS1C2,
PCDHB13, ROBO4, HDAC4, KCNA10, SOHLH2, KHDRBS1, SAMHD1, PSME1, HBBP1, MDFIC, CADM3, NSG1, SEMA3B, PRDX6, STX11, CCT2, ALPL, TGM3, SLC30A9, RAP1B, HLA-A, IFI27, PIM2, GH1, C10orf95,
CLDN3, WNK1, KANSL3, PRKAR2B, ADAMTS13, TIE1, SPON2, IL22, TFAP2C, PNMA1, PTGS1, MPIG6B, PIGZ, EGFR, CIDEA, SRGAP3, GNS, TAL1, ARHGEF15, PIGG, LMX1B, DAG1, SNRK, MMP17, SOX17,
KCNG2, LCN1, ARPC1A, NELL2, HLA-E, ALOX12, ABCG4, PXN, WNT6, PRKCG, SPCS3, TGM2, HTATIP2, ALX1, SOX13, CIDEC, DRD5, TPSG1, UBE2S, HIF3A, CTNNBIP1, GEMIN7, LAMP1, VWA7, GYG2,
BCL7B, TEKT2, CHIA, SRPRA, PRRG3, IFT54, NLRP2, MYL7, PLEKHA4, CASKIN2, PRDM1, SETDB1, RERE, RNF4, NHLH1, BCAT2, SEMA4C, LEF1, PCDHGA9, NDUFS6, SORBS1, MICB, SERINC3, HPS1, SPANXD,
SP2, IP6K2, CHD7, MDH2, PPP1R17, TRPM4, DNAH3, HLA-F, C5orf22, KLRD1, PTGER4, TIMM22, GPR173, SOCS2, CR1, LIM2, FAM107A, DRC11, GDF2, MAST1, FOXO1, COLEC12, TUBB1, SPOCK2, CBX2,
ARPC1B, ARHGEF11, CCDC33, CHRNE, CCND3, ACTL7A, HTT, CYP1A1, RRAS, CDX4, GPX3, ALAS2, RNF6, CDH5, PDZK1, ANKRD40, DNAAF8, BAG1, ATP5IF1, CDK5R1, RAB35, ITGAL, AFF2, SPON1, TNFRSF25,
POMC, CALY, DECR2, FGF6, KLRF1, EFCAB6, ZDHHC18, GPR50, ANK1, YTHDF2, CARD8, KCNMB3, PRPF31, ZNF106, NPY1R, TRHR, ZNF629, IFITM1, ZMYND10, IRF4, ARHGAP19, ZNRF4, ST7, CHRNA10, GALNS,
AOC2, CHRM4, IL4, NDUFA3, PLCG1, FSHB, SLC3A2, OVOL1, GPR137B, NUCB2, WARS1, ATG13, FMNL1, TBX19, ANXA5, HSPB8, ZNF516, HOXC13, PIK3C2A, ACRV1, PAX2, OCRL, YES1, NDEL1, PCDHB11,
MFAP2, SNCA, DUSP14, PRSS23, RAB22A, ALOXE3, KLK7, TRPC2, RHOA, LOXL3, PITRM1, TMEM151B, ITGA7, KLRK1, HBQ1, F11R, RPL11, GALR2, EPN1
